# Aspirin-35 mg/kg in Corn Oil-Rat-Liver-1d

Organism: Rattus norvegicus
Source: Enrichr library DrugMatrix
Set type: genes differentially expressed in rat or human cells and tissues after a compound
Resource: https://ntp.niehs.nih.gov/drugmatrix/

Up-regulated or higher (302):
Psma4, Btbd1, Tmbim6, Pnrc1, Tmed7, Emc10, Serpind1, G6pd, Sigmar1, Txn1, Psma6, Aif1, Pon2, Pdia3, As3mt, Slc2a2, Otc, Asgr1, Ndufb11, Usp3, Hrg, Nedd4, Stmn1, Hmgn1, Nrep,
Acad8, Ugp2, LOC120101643, Stard10, Scp2, Osbpl9, Ltap1, Ostf1, Dctpp1, Nsdhl, Bkgd, Sdf4, Mrps11, Reln, Eif4e2, Cyp2c22, Ergic1, Tm9sf2, Esd, Insig2, Rad23b, Mrps25, Unc5a, Lcat, Gjd2,
Dram2, Tmpo, Zfp36l1, Tpsb2, Vtn, Echs1, Acsl4, Rps19, Vdac3, Washc3, Slpi, Ca3, Nedd8, Tgoln2, Serpina11, Gbe1, Cdc50a, Dynll1, Abtb2, Rps20, Bsg, Hsbp1, Sc5d, Ctsc, Ppp1r3c,
Apoa2, Ghr, Nme2, Akr1c14, Gsta2, Npc2, Clec4f, Rnf139, Glod4, Eif3h, Alb, Cmpk1, Mdh2, Tram1, Sar1b, Hspe1, Hibadh, C9, Crot, Mrpl16, Dao, Mtss1, C5h1orf210, Cd1d1, Mtx2,
Manba, Hacd2, Tnfrsf9, Cyp1a2, Fech, Avpr1a, Zfand6, Cand1, Selenop, Uqcrh, Samm50, C4bpb, Srek1ip1, Havcr1, F5, Slc10a1, Tst, Iah1, Hadh, Prph, Ndfip1, Idi1, Rbbp7, SULT1C1, Naxe,
Aldh6a1, Sult2a1, Tuba1b, Rab38, Fcna, Aadac, Pemt, St3gal6, Rida, Prdx4, Enpep, Apoa1, Akr1d1, Arf5, Cycs, Aasdhppt, Sephs2, Nme1, Rpl23, Snrpel1, Mal2, Amfr, Clpx, Nfib, Psma2,
Tmem183a, Acox2, Ndufb8, Rdh11, Abhd8, Mbd3, Wsb2, Sod2, Plau, Pnp, LOC302085, Cyp2a2, Spcs3, Adh1c, Gdi2, Rpl10a, Cyp2c6, Trap1, Sparc, Osgin1, Psme1, Serpina10, Bckdhb, Adprs, Fcgrt,
Wfdc2, Cdk1, C3, C1qa, Ces1e, Rhoa, Sult1b1, Zfx, Gc, Ces1c, C13h1orf115, Kif2c, Npm1, Serpina3c, Plbd1, Btf3, Tusc3, Ccl6, Uqcrc2, Shfl, Icam1, Dpys, Cd302, Ppa1, Ctss,
Fabp7, Cyp51, Nudt4, Slc40a1, Psmb10, Ankrd13c, Rnls, Slc17a5, Glyatl2, Mpc1, Mat2b, Mrpl27, Cept1, Atp5pb, RGD1565157, Csad, Ubl4a, Tceal9, Auh, Tmem134, Pacc1, Ugt2b15, Acsl5, Cops9, Txnip,
Hpn, Myd88, Kdelr2, Klkb1, Mterf4, Ubl3, Mat1a, Selenow, Pnrc2, Rps8, Acadl, G3bp2, LOC685548, Atp5po, Adss2, Upb1, Cth, Timm13, Park7, Cdc42, Acads, Nupr1, Rpsa, Sdf2l1, Fetub,
Rbis, Ndufv2, Ssr1, Erlin1, Retsat, Atp5mf, Kansl1l, Ugdh, Ndufb7, Canx, Apoe, Fam98a, Gstm1, Gsta3, Timm8a1, Erp29, Gk, Adi1, S100b, Sub1, Akap4, Ccz1, Eif4g2, Rbm25l1, Hp, Akap6,
Hnrnpk, Lipc, Ran, Eef1g, Tmem50a, Tmed9, Rnf130, C1qc, Xirp1, Acp3, Snrnp25, Rpl18, Mbl1, Anp32a, Pgrmc1, Sec11c, Itm2c, Cxcl1, Pdia4, Fam162a, Pfdn1, Igfbp3, Comt, Ipo7, Nnt,
Iars1

Down-regulated or lower (298):
Acsl1, Nr1h4, Nptxr, Vkorc1, Mrps5, Tpt1, Srsf5, Rpl32, Atp5f1d, Pgk1, Hbs1l, Rpl10, Alad, Ddx6, Inmt, Dnpep, Tmem53, Srd5a1, Acaa2, Hsd3b7, Anpep, Mfsd2a, Helz2, Adipor2, Stac3,
Plpp3, Aldh3a2, Pxmp2, Cox5a, Fasn, Hspa8, Mtarc2, Stap2, Cebpa, Pgap6, Rarres2, Slc22a7, Asic3, Tmem14c, Psmb4, Napa, Vdac2, Hectd1, Hsd17b2, Marf1, Fgb, Vps51, Cyp3a18, Phb2, Atp5f1c,
Grpel1, C18h18orf32, Lamp2, Adora3, Eef1b2, Nit2, Smad5, Clu, Cyp2e1, Slc22a1, Mag, Nrbp2, Cyp3a23-3a1, Zfp354a, Man2c1, Cyp7a1, Cp, Nit1, Rpl39, Pigr, Mif, Rack1, Inhbe, Pccb, Rps15,
Lman1, Scn4a, Rpl6, Apoc1, Mvk, Pecr, Akr7a3, Ca5a, Sult1e1, Itih3, Fyttd1, Psmc2, Capn15, Rexo2, Copz1, Perp, Popdc2, Pabir1, Gck, Aox1, Foxa3, Herpud1, Dus1l, Plaat3, Mgst1,
Fmo5, C5l1, Ethe1, Nfe2l2, Serpini2, Hacl1, Cmbl, Hadhb, Glod5, Cxxc5, Psmb7, Rraga, Dusp3, Gnmt, Mcee, Alas2, Rab11a, Cyp4f6, Cyp2f4, Gstt3, Lrpprc, Sds, Rps3a, Ephx2, Manf,
Sec23b, Apcs, Eif2s1, Sdhb, Cyb5a, Ttc1, Adtrp, Alcam, Gls2, Ang, Mgat3, Rab29, Abcb11, Myh9, Ephx1, Egfr, Ssr2, Serp1, Eif5, Papss2, Eci3, Creg1, Nlgn2, Slc37a4, Hmga2,
Hspa5, Plg, Ghdc, Shmt2, Serf2, Gpat4, Pklr, Rps6, Cideb, Timm10, Cldn3, Sod1, Psma5, Plbd2, Mtus1, Acox1, Reep6, Phpt1, Kcna2, Zfhx4, UGT1A6, Klf15, Cavin3, F10, Slc66a2,
Cbs, Pyroxd2, Tsc22d1, Dapk1, Slc7a9, Gda, Rhot1, Pgam1, Map2k5, Ldhal1, Acy1, Gamt, Use1, Baat, Slc19a2, Slc25a30, Mrps7, Amacr, Proc, Slc25a3, Orm1, Tob2, Abi1, Atp5mc1, Ahcy,
Fahd2a, Taldo1, Ntmt1, Dnase1l3, Galnt2, Cxcl12, Anapc11, Ube2b, Hhex, Hsd17b6, Degs1, Vrk3, Ehhadh, Insyn1, Faap24, Tat, Sert1, Furin, Scarb1, Mrpl15, Mst1, Oaf, Chst10, Tsku, Abcc2,
Selenbp1, Ece1, Rpl12, Slco2b1, Rps17, Ssx2ip, Tmem256, Slc22a18, Pah, Tmed2, Tln2, Dnajb9, Tars1, Fbp1, Acadm, Isca2, Slc25a25, Ldha, Cpeb4, RGD1561181, Hao2, Hmgcr, Azgp1, Tacr1, Abhd14b,
Serping1, Tnf, Prdx1, Dgat2, Fbxo9, Mtarc1, Dnajc3, Pts, Nr1h3, Lypla1, Pex5, Cisd1, Il6st, Akr1a1, Pon1, Ibsp, Gucy1b2, Stat3, Cd74, Acta2, Fth1, Acadvl, Ip6k1, Eif3g, Depp1,
G6pc1, Selenof, Lrp6, Urah, Gcgr, Med1, Mpnd, Atp5mc3, Pck1, Cpb2, Bfar, Pxmp4, Psph, Apoa5, Acly, Sumo3, Snw1, Ufsp2, Aspg, Cstb, Atp5mc2, RGD1564906, Mogs
